# nitrendipine-6304

Organism: Homo sapiens
Source: Harmonizome dataset CMAP Signatures of Differentially Expressed Genes for Small Molecules
Set type: small molecule perturbation
Association: gene-small molecule associations by differential expression of gene following small molecule perturbation
Measurement: gene expression by microarray

Increased expression (100):
AAAS, ABCA8, ABI2, ACE2, ACSBG1, ACSL5, ADAMTS5, ADCY9, ALAD, ALG12, AMH, ARMCX2, BAZ2A, BCL2, BCL2L11, BTC, CACFD1, CADM1, CALCR, CBLIF, CD4, CD8B, CNR2, DMTN, EFR3B,
ELOA2, EML2, ESR1, FGF5, FRMD1, FUT6, GAL, GM2A, GPRIN2, HLCS, HMG20B, HPS1, HTR4, IL6ST, ITPR3, KCNN1, KIF1A, KRT33A, LMF1, LMTK1, LPCAT4, LRRN2, LYPD3, MAP3K9, MC2R,
METTL16, MFGE8, MLLT3, MMP9, MYL10, NEK9, NNAT, NT5M, OAS2, OR10H1, OR2F1, OR3A3, PATZ1, PDGFB, PDGFRA, PHLDB1, PICALM, PLEKHO1, PLIN2, PRDX2, PRSS16, PTPN11, RAB28, RO60, RPP25,
RTL10, SAMD9, SEMA4C, SEMA5A, SLC12A4, SLC25A37, SLC5A2, SNX13, SSX3, STXBP6, SUSD5, TAOK2, TLE2, TMEM53, TMPRSS15, TOP3A, TPM1, UBA7, UGCG, UTP14A, VPS13D, XRCC3, ZNF292, ZNF440, ZNF79

Decreased expression (97):
- WARS2 (tryptophanyl tRNA synthetase 2, mitochondrial)
- SDAD1 (SDA1 domain containing 1)
- GDAP1 (ganglioside induced differentiation associated protein 1)
- PRPH (peripherin)
- CYP27B1 (cytochrome P450 family 27 subfamily B member 1)
- PIK3R2 (phosphoinositide-3-kinase regulatory subunit 2)
- RPL23AP32 (ribosomal protein L23a pseudogene 32)
- KLHL12 (kelch like family member 12)
- CDIP1 (cell death inducing p53 target 1)
- PARPBP (PARP1 binding protein)
- EEIG1 (estrogen-induced osteoclastogenesis regulator 1)
- PNRC1 (proline rich nuclear receptor coactivator 1)
- FCGRT (Fc gamma receptor and transporter)
- SCUBE3 (signal peptide, CUB domain and EGF like domain containing 3)
- WDR41 (WD repeat domain 41)
- FAM50B (family with sequence similarity 50 member B)
- FA2H (fatty acid 2-hydroxylase)
- IDI2-AS1 (IDI2 antisense RNA 1)
- MAMLD1 (mastermind like domain containing 1)
- NRTN (neurturin)
- ITPKC (inositol-trisphosphate 3-kinase C)
- KYAT1 (kynurenine aminotransferase 1)
- JUNB (JunB proto-oncogene, AP-1 transcription factor subunit)
- ZNF350 (zinc finger protein 350)
- LRP3 (LDL receptor related protein 3)
- VWA1 (von Willebrand factor A domain containing 1)
- SLC27A3 (solute carrier family 27 member 3)
- GAMT (guanidinoacetate N-methyltransferase)
- IPPK (inositol-pentakisphosphate 2-kinase)
- OR7E47P (olfactory receptor family 7 subfamily E member 47 pseudogene)
- RBM4B (RNA binding motif protein 4B)
- SND1-IT1 (SND1 intronic transcript 1)
- THBS3 (thrombospondin 3)
- ZNF197 (zinc finger protein 197)
- TOP6BL (TOP6B like initiator of meiotic double strand breaks)
- TIMM50 (translocase of inner mitochondrial membrane 50)
- IGFLR1 (IGF like family receptor 1)
- ZFP69B (ZFP69 zinc finger protein B)
- CDH3 (cadherin 3)
- SCPEP1 (serine carboxypeptidase 1)
- IGSF3 (immunoglobulin superfamily member 3)
- STIM1 (stromal interaction molecule 1)
- TGS1 (trimethylguanosine synthase 1)
- SKIC2 (SKI2 subunit of superkiller complex)
- FEM1C (fem-1 homolog C)
- CNKSR1 (connector enhancer of kinase suppressor of Ras 1)
- CAPN15 (calpain 15)
- PSKH1 (protein serine kinase H1)
- DENND4A (DENN domain containing 4A)
- DGCR11 (DiGeorge syndrome critical region gene 11)
- CRYBA2 (crystallin beta A2)
- ALKBH4 (alkB homolog 4, lysine demethylase)
- SLC10A3 (solute carrier family 10 member 3)
- CCS (copper chaperone for superoxide dismutase)
- DTX4 (deltex E3 ubiquitin ligase 4)
- ZNF385D (zinc finger protein 385D)
- FSD1 (fibronectin type III and SPRY domain containing 1)
- PLA2G7 (phospholipase A2 group VII)
- CTSK (cathepsin K)
- SP140L (SP140 like nuclear body protein)
- PILRB (paired immunoglobin like type 2 receptor beta)
- TGFB3 (transforming growth factor beta 3)
- FCHO1 (FCH and mu domain containing endocytic adaptor 1)
- ZFP36 (ZFP36 zinc finger CCCH-type)
- NUPR1 (nuclear protein 1, transcriptional regulator)
- FAN1 (FANCD2 and FANCI associated nuclease 1)
- MN1 (MN1 proto-oncogene, transcriptional regulator)
- TOPORS (TOP1 binding arginine/serine rich protein, E3 ubiquitin ligase)
- TNS2 (tensin 2)
- KIF20A (kinesin family member 20A)
- SETBP1 (SET binding protein 1)
- C5 (complement C5)
- FOXN2 (forkhead box N2)
- PTGES2 (prostaglandin E synthase 2)
- TAGLN3 (transgelin 3)
- RAB4B (RAB4B, member RAS oncogene family)
- STX1A (syntaxin 1A)
- RASA2 (RAS p21 protein activator 2)
- NMB (neuromedin B)
- ULK1 (unc-51 like autophagy activating kinase 1)
- ZNF442 (zinc finger protein 442)
- ERN2 (endoplasmic reticulum to nucleus signaling 2)
- ARID3B (AT-rich interaction domain 3B)
- ACAD10 (acyl-CoA dehydrogenase family member 10)
- NECTIN2 (nectin cell adhesion molecule 2)
- XPNPEP3 (X-prolyl aminopeptidase 3)
- MANBA (mannosidase beta)
- CNTNAP3B (contactin associated protein family member 3B)
- TM6SF1 (transmembrane 6 superfamily member 1)
- GAL3ST4 (galactose-3-O-sulfotransferase 4)
- BGLAP (bone gamma-carboxyglutamate protein)
- FUZ (fuzzy planar cell polarity protein)
- PCYT2 (phosphate cytidylyltransferase 2, ethanolamine)
- CDC37L1 (cell division cycle 37 like 1, HSP90 cochaperone)
- PRR7 (proline rich 7, synaptic)
- PIEZO1 (piezo type mechanosensitive ion channel component 1 (Er blood group))
- APLP1 (amyloid beta precursor like protein 1)
